# quercetin

Organism: Homo sapiens
Source: DSigDB
Evidence: expression signature from Connectivity Map microarrays

Down in HL60 cells (24):
BCL11A, BRD3OS, C11orf21, CCR2, DIDO1, FUT4, GFI1, H1-10, HMGCS1, NCF1, NCF1B, NCF1C, NFE2, PON2, RPE, SLA, SLC29A2, SP100, SPIN2A, SPIN2B, TBC1D30, TMT1A, TRAF3IP3, WTAP

Up in HL60 cells (70):
- ABCA1 (ATP binding cassette subfamily A member 1)
- ABCF2 (ATP binding cassette subfamily F member 2)
- ALDH2 (aldehyde dehydrogenase 2 family member)
- ANKRD28 (ankyrin repeat domain 28)
- ANXA2 (annexin A2)
- APOLD1 (apolipoprotein L domain containing 1)
- AVIL (advillin)
- AXL (AXL receptor tyrosine kinase)
- BCL2A1 (BCL2 related protein A1)
- BTBD18 (BTB domain containing 18)
- CCL20 (C-C motif chemokine ligand 20)
- CCL4 (C-C motif chemokine ligand 4)
- CD86 (CD86 molecule)
- CLEC7A (C-type lectin domain containing 7A)
- CXCL8 (C-X-C motif chemokine ligand 8)
- DNAJB4 (DnaJ heat shock protein family (Hsp40) member B4)
- DNAJB6 (DnaJ heat shock protein family (Hsp40) member B6)
- DNAJB9 (DnaJ heat shock protein family (Hsp40) member B9)
- DUSP4 (dual specificity phosphatase 4)
- EGR2 (early growth response 2)
- EGR3 (early growth response 3)
- EIF5 (eukaryotic translation initiation factor 5)
- FOSB (FosB proto-oncogene, AP-1 transcription factor subunit)
- FTH1 (ferritin heavy chain 1)
- H3-3A (H3.3 histone A)
- H3-3B (H3.3 histone B)
- HTR2B (5-hydroxytryptamine receptor 2B)
- IER3 (immediate early response 3)
- KCND1 (potassium voltage-gated channel subfamily D member 1)
- KRCC1 (lysine rich coiled-coil 1)
- LDLRAD4 (low density lipoprotein receptor class A domain containing 4)
- LINC01963 (long independently transcribed non-coding RNA 1963)
- LOC157562
- MAT2A (methionine adenosyltransferase 2A)
- MICOS10P1 (MICOS10 pseudogene 1)
- MIR4738 (microRNA 4738)
- N4BP2L2 (NEDD4 binding protein 2 like 2)
- NAMPT (nicotinamide phosphoribosyltransferase)
- NCKAP1L (NCK associated protein 1 like)
- NR4A2 (nuclear receptor subfamily 4 group A member 2)
- NR4A3 (nuclear receptor subfamily 4 group A member 3)
- NT5E (5'-nucleotidase ecto)
- P2RY11 (purinergic receptor P2Y11)
- PAQR6 (progestin and adipoQ receptor family member 6)
- PDGFA (platelet derived growth factor subunit A)
- PGM3 (phosphoglucomutase 3)
- PPAN-P2RY11 (PPAN-P2RY11 readthrough)
- PPP1R16B (protein phosphatase 1 regulatory subunit 16B)
- RBM3 (RNA binding motif protein 3)
- RGS16 (regulator of G protein signaling 16)
- RHOH (ras homolog family member H)
- RPS20 (ribosomal protein S20)
- RRN3P1 (RRN3 pseudogene 1)
- RSL1D1 (ribosomal L1 domain containing 1)
- SCG5 (secretogranin V)
- SEC24D (SEC24 homolog D, COPII component)
- SGK1 (serum/glucocorticoid regulated kinase 1)
- SH3BP5 (SH3 domain binding protein 5)
- SLC33A1 (solute carrier family 33 member 1)
- SLC7A11 (solute carrier family 7 member 11)
- SMOX (spermine oxidase)
- SNORD54 (small nucleolar RNA, C/D box 54)
- SPP1 (secreted phosphoprotein 1)
- ST20 (suppressor of tumorigenicity 20)
- TXNRD1 (thioredoxin reductase 1)
- UTP25 (UTP25 small subunit processome component)
- ZDHHC11 (zDHHC palmitoyltransferase 11)
- ZDHHC11B (zDHHC palmitoyltransferase 11B (putative))
- ZNF137P (zinc finger protein 137, pseudogene)
- ZSWIM8-AS1 (ZSWIM8 antisense RNA 1)

Down in MCF7 cells (23):
ATM, BUB1B, CEP57, DLGAP5, FBXL5, FERRY3, HCFC2, HMMR, HSPA4L, KIF2A, KRIT1, LINC00273, MFN1, MSH2, PDS5B, PHTF1, PHTF2, RIOK3, SNAPC3, STRN3, SULF1, TDRD7, UNC50

Up in MCF7 cells (34):
AKR1C1, AKR1C2, AKR1C3, ARHGDIA, ATF3, ATP2A3, CALR, CDC42BPB, CHAC1, CYP1A1, CYP1B1, DDIT4, EGR1, FASN, FOSL1, GATAD1, GDF15, GPR87, GRINA, HMOX1, LARP1, MAFF, MAT2A, MAZ, MTA1,
N4BP2L2, NUCB1, PXN, RUFY2, SETD4, SF1, SLC7A11, TRIM16, YWHAE

Down in PC3 cells (28):
- ANKRD12 (ankyrin repeat domain 12)
- ARAP2 (ArfGAP with RhoGAP domain, ankyrin repeat and PH domain 2)
- ATP6V0E1 (ATPase H+ transporting V0 subunit e1)
- CYP1B1 (cytochrome P450 family 1 subfamily B member 1)
- DIPK1A (divergent protein kinase domain 1A)
- EEF1D (eukaryotic translation elongation factor 1 delta)
- ENO1 (enolase 1)
- EPS15L1 (epidermal growth factor receptor pathway substrate 15 like 1)
- GRSF1 (G-rich RNA sequence binding factor 1)
- IK (IK cytokine)
- IL1B (interleukin 1 beta)
- KMO (kynurenine 3-monooxygenase)
- MMP1 (matrix metallopeptidase 1)
- NCKAP1 (NCK associated protein 1)
- NR3C2 (nuclear receptor subfamily 3 group C member 2)
- NUCKS1 (nuclear casein kinase and cyclin dependent kinase substrate 1)
- PGK1 (phosphoglycerate kinase 1)
- PPP3R1 (protein phosphatase 3 regulatory subunit B, alpha)
- RAB2A (RAB2A, member RAS oncogene family)
- RHEB (Ras homolog, mTORC1 binding)
- RPLP2 (ribosomal protein lateral stalk subunit P2)
- RPS11 (ribosomal protein S11)
- SRRM2 (serine/arginine repetitive matrix 2)
- TCF3 (transcription factor 3)
- TMCO6 (transmembrane and coiled-coil domains 6)
- TWF1 (twinfilin actin binding protein 1)
- UTP18 (UTP18 small subunit processome component)
- VDAC3 (voltage dependent anion channel 3)

Up in PC3 cells (78):
PRB4, SLC11A1, ARHGDIA, DMP1, DSPP, HMGA1, CDH6, PDE6C, PHLDA1, FGFR2, CCL5, PRB1, BTF3P11, SAMD9, POLH, TFAP2A, HPR, TIMM17A, IGHG2, XYLB, NAG18, PBRM1, GRM8, MSMB, IGHM,
ZPR1P1, TNP2, ABO, IGHG1, SPRR1A, NLGN1, TRO, LOC202181, FCGR2B, MAGI2, PSMD5, GUCA2A, SSX1, BCL2L1, BRDT, ZNF81, SOX5P1, RAB11B, IFT74, ITGB6, B4GALT1, MLLT10P1, UTP14A, SPRR2B, CALR,
SPAG8, HMGB1P17, AFDN, SP100, ITGB3, PXN, MTMR3, PPDPF, IGHV4-31, FLT3LG, SIX3, TLN1, AZGP1, PBOV1, ALDOAP2, PKD2L2, TF, PTGER3, YWHAE, CNOT3, SORBS3, ATP1B4, TSSK2, RBPMS, MAZ,
TIGD6, ZC3H7B, MAP1A
